BRD-K96817767
Homo sapiens, Harmonizome dataset LINCS L1000 CMAP Chemical Perturbation Consensus Signatures

Set type: small molecule perturbation
Association: gene-small molecule associations by differential expression of gene following small molecule perturbation
Measurement: gene expression by L1000 assay

Increased expression (286):
MSRA, TRMT2B, KRT32, DENND2D, CCDC71, SLC22A6, PCDHGB5, ZNF76, RMND1, TRIM45, TAOK1, ADAT1, TAAR2, SLC5A12, HFE, PPCS, BCO1, KRTAP5-8, ATP8B4, GGTLC1, PAFAH2, SLC30A3, ODAD2, ZKSCAN3, TEX13B,
FERMT1, FGF2, MFSD11, ACSF2, BRME1, DSCR4, RPL23AP32, MBTPS2, CACNB2, POU2F3, KIAA0319L, ZMYM1, DDO, CLIC2, SSX2IP, TAS2R1, CYP21A2, DSN1, DHX58, ATG7, IKZF2, REM1, PVT1, ARVCF, NPIPB3,
TSPO, PRIM1, TMEM63A, CRYBB1, BTBD8, RNF186, SMO, WDR76, SLC49A3, DCPH1, KREMEN2, ABHD18, PKDREJ, H4C7, PCDHA9, PIN4, PLAGL1, SLC12A3, CRYBB2P1, RNF185, COA1, DEPDC1B, PHIP, USP29, ERI2,
TMEM11, STARD8, TNFSF15, EXOG, TAS2R13, PSMD7, SLC13A3, PPP1R12B, CABP5, RAD54B, MST1R, ZNF573, MAPK10, NIF3L1, CDKN2C, LGALS9, CXCR6, H4C1, PRKACG, RFWD3, NUP43, PCDHA10, COG4, MAML3, LRRC37A3,
SLC22A13, RNF125, ASIC2, LINC01587, HSF4, PSMB2, MC5R, PRR14L, THRB, SEMA6D, STIMATE, COX7C, HMGB3, SPIN2A, SEC14L5, ADORA3, CEACAM3, SH3BGRL, PLP2, ZNF536, GJC2, LARS1, TAS2R8, ELP6, RALGPS2,
FASLG, TTTY15, TRADD, DBF4B, DCLRE1A, SLC7A2, MGAT4A, PTMA, AOC4P, FPGT, CASP6, GPATCH4, GINS1, USP10, PRR11, NPAP1, RIMS2, ARSF, HDAC3, MTCL2, CHST5, PECR, GABRA4, CTSC, CLPX,
TCN2, TIMM17B, UTY, ATP8B1, LITAF, GGA2, ALDH9A1, ADAMTS12, RORC, KIF15, PGLYRP1, PLA2R1, ELANE, KRT83, UBQLN4, HOXA7, SHMT1, TCIM, CCDC30, MEP1B, RBBP7, PBLD, COMT, TMPO, IGSF9B,
PATJ, GRIN2C, MLH1, TAS2R4, KHK, SYNGR2, CNTLN, SLC10A2, WDR25, DDX3Y, UMOD, ZNF611, CTF1, NTNG1, LRAT, PBX1, MBTD1, XRCC2, ZNF484, USP9Y, PTPRO, CYP4F2, CHEK2, SYNJ2BP, FLCN,
GPR157, ZFP30, MAT2B, HAO2, GGT1, KIF20A, USB1, UQCR10, KITLG, SDK2, SSTR3, NDUFA1, CD63, TK1, MAGIX, HMX1, ZBTB24, CYRIB, ATP5PO, MYL6, PGM5, AGRP, ST20, IKBKE, KLHL23,
CCT8L2, FOXH1, F2RL3, RPL17, SUOX, OR3A3, TMEM147-AS1, SLC22A2, CYB5R2, CSRNP3, ESR2, CST5, SIGLEC1, CST6, UNG, HOXD13, KARS1, STK32B, OR10J1, WWC1, GTF2H3, KIRREL1, ACP6, TNFRSF13B, USP49,
SBSPON, TACR1, KL, GPRIN2, NPEPL1, HELLS, SDHAP1, FTO, IPPK, SMC2, G6PC1, ORC1, CTSS, CIITA, NDUFAF7, USP18, LINC02249, KPLCE, SULT1B1, NFS1, MYO9A, KRTAP4-7, ZP2, ALDH3B2, OTUB1,
KIF18B, ZCCHC4, CPM, KDM5D, INE1, NPFFR1, NAE1, HLA-DQA1, IMPG2, SLC6A7, CHRNA6

Decreased expression (194):
USP20, C11orf24, LMCD1, AREG, DDIT4, SHMT2, HTRA2, GATAD2A, LEF1, HDAC4, PHLDA2, PITPNA, NAMPT, PDIA5, CASK, NID1, CRISPLD2, MAVS, TRIB2, PEX5, CBLB, GMDS, MPHOSPH10, CBS, STK24,
PDGFRB, TBX2, ASB6, AARS1, SERTAD2, NOTCH3, GOT1, NAB2, MIR22HG, IL3, PRSS1, DEXI, LRRC32, SARS1, JAG1, MMP1, MXD1, KLF12, STX11, PDGFA, ZNF106, DOK4, TMEM131L, GFPT1, ATP2C1,
YIF1A, CDK5R1, TRIB1, FYN, PPP1R15A, PRKX, FOXO1, TICAM1, PCDHGB4, SLC43A3, APOA2, MICAL2, SCGN, TXNRD1, IQSEC1, ELL, PITRM1, TRPV2, PYCR1, AKR1C2, HEPH, SMG5, TMBIM1, PFKM, P3H1,
CTNS, IRF4, APOA1, PXDC1, KDM6B, CHST2, PER1, MARK4, NOTCH1, TRIB3, ZBTB18, MAN2B1, PHLDA1, ARHGEF2, SLC1A5, MAFB, CASKIN2, TOB2, FNDC3A, DENND5A, SELL, MEN1, MAD1L1, ZNF444, DYRK2,
DNAJB1, DSCAM, HSPA1L, SLC3A2, KRT75, GSK3B, KLHL41, IL4, ICOS, TASP1, WIZ, VWF, MACO1, GPR35, DCUN1D2, EMP1, IRGQ, RNF31, ENDOG, HEY2, SMCO4, COL5A2, MAP1A, DNASE1L1, OSBP,
CRY2, KLF4, TREM1, NR0B2, SLC12A8, CLIP2, ZBTB43, GPD1L, MAL, CR1, DFFB, SPATA2L, DSC2, ASNS, HTT, COPS8, RRP12, THADA, C1orf105, IL24, RNMT, COL5A1, DLG4, ABHD2, PIK3C2A,
FBXO42, CSTPP1, P4HA2, CCDC92, SEC14L1, TRIM8, CTSZ, CYB5R1, COL6A2, RPP38, XPOT, KLF2, BNIP3, CHD1, NSD3, CLCN6, INHBA, MAP2, ATP13A2, KLF13, NFE2L1, MANF, TPP1, TNP1, BACH1,
IL4R, STK38L, TTR, PVR, XBP1, SERPING1, EIF4G3, PEX6, AHSG, UGDH, SIDT2, TMEM151B, NDEL1, ATG2A, IL17A, F5, IQSEC3, AEBP1, ZDHHC18
